GSE158834 10 V 13 PALMITIC ACID HUMAN
Homo sapiens, Enrichr library RummaGEO DrugPerturbations 2025

Study: GSE158834
Set type: genes differentially expressed after treatment with a drug or compound
Resource: https://rummageo.com/

Up-regulated or higher (1016):
AAK1, ABAT, ABCA2, ABCA7, ABCB1, ABHD2, ABRACL, ABTB1, ACBD7, ACCS, ACD, ACO1, ACTR2, ADAMTS1, ADAMTSL4, ADAMTSL5, ADARB1, ADAT2, ADGRB1, ADGRB3, ADGRL3, AFF4, AGAP6, AGL, AK3,
AKAP11, AKAP13, ALAS1, ALS2, AMDHD2, ANKRD12, ANKRD13A, ANKRD27, ANXA11, ANXA3, AP2B1, AP5Z1, APOE, ARFGEF2, ARGLU1, ARHGAP11A, ARHGAP40, ARHGAP45, ARHGEF11, ARHGEF12, ARHGEF16, ARHGEF18, ARHGEF5, ARK2N, ARL17B,
ARPC1B, ARRDC1, ASB16, ASH1L, ASPM, ASXL2, ATAD2, ATAD3B, ATF7IP2, ATG16L1, ATG2A, ATM, ATOSA, ATP11B, ATP13A3, ATP5MK, ATP6V1A, ATP6V1C1, ATP6V1H, ATRX, ATXN7L2, AVL9, B2M, BAIAP2, BAIAP3,
BAZ2B, BCAN, BCLAF1, BCLAF3, BCO2, BDP1, BEX2, BLOC1S3, BMP2K, BOD1L1, BRCA2, BRD10, BRD8, BRMS1L, BSDC1, BSN, BTAF1, BTN3A1, BUB1, C16orf86, C19orf25, C1orf216, C20orf204, C21orf58, C2orf68,
C5orf63, C6orf89, CA2, CACNG5, CADPS, CALCOCO1, CAPN15, CASC3, CASP8, CASP8AP2, CATSPERQ, CBFA2T2, CBL, CC2D2A, CCAR1, CCDC186, CCDC24, CCDC39, CCDC40, CCDC47, CCDC50, CCDC69, CCNL2, CCNT2, CCR6,
CCT8, CD19, CD9, CDC37L1, CDC5L, CDH12, CDH26, CDK10, CDK11A, CDK11B, CDK12, CDK20, CDK7, CDKL5, CDKN2B, CELF5, CELSR3, CENPC, CENPE, CENPF, CENPT, CEP104, CEP15, CEP152, CEP295,
CEP350, CEP89, CERT1, CFAP298, CHCHD7, CHMP1B, CHORDC1, CHST12, CHTF18, CLCN3, CLCN7, CLSPN, CLSTN1, CLTC, CNTRL, COA5, COL1A1, COL24A1, COL25A1, COL4A4, COL4A5, COL4A6, COLQ, CORO2B, CORO6,
COX17, CPEB4, CREBRF, CREBZF, CRLF1, CRY2, CRYBG3, CSTF2, CTAGE8, CTDP1, CTNNA1, CTNNBIP1, CTR9, CTSA, CTSV, CTSW, CTSZ, CTTN, CTTNBP2NL, CYB5A, CYLD, CYTH2, DBR1, DCAF13, DCAF7,
DCDC2B, DDHD2, DDI2, DDIAS, DDX1, DDX42, DDX46, DGKD, DGKQ, DGKZ, DHFR, DHX29, DHX38, DMD, DMPK, DMXL2, DNAH17, DNAJA4, DNAJB11, DNAJC11, DNAJC13, DNAJC15, DNAJC16, DNAJC9, DNASE1L2,
DNPEP, DOCK3, DOCK8, DOK3, DOK6, DPYSL4, DROSHA, DST, DSTN, DYNC1LI2, DYNLL2, E2F1, ECHDC2, EDIL3, EFR3A, EFR3B, EHHADH, EIF4G3, EIF5A2, EIF5B, ELL, EMILIN2, ENG, ENGASE, ENTPD1,
ENTPD7, ENTR1, EOLA1, EPB41L2, EPCAM, EPG5, EPHA7, EPM2AIP1, EPS8L1, ERAP2, ERBB4, ERC2, ERCC5, ERCC6, ERCC6L2, ERN1, ERO1B, ESF1, EXOC1, EXOC8, EZH1, F2RL3, FA2H, FAF2, FAM111A,
FAM111B, FAM117A, FAM13B, FAM174A, FAM193B, FAM222A, FAM229A, FAM241A, FAM91A1, FANCB, FANCD2, FARP1, FARP2, FBXL2, FBXL20, FBXL6, FBXO27, FBXO3, FBXO45, FCGR1A, FCHO1, FCHSD1, FER, FGF22, FGFR3,
FKBP5, FLACC1, FRMPD4, FSCN1, FSTL4, FYRD1, GALNT10, GALT, GATD1, GCA, GCSAM, GDF15, GFUS, GGH, GIGYF1, GIGYF2, GINS4, GJB7, GK, GLI4, GMIP, GNA11, GNAL, GNL2, GNL3L,
GNPDA2, GOLGA2, GOLGA4, GOLGA6A, GOLGA8N, GOLGB1, GON4L, GPATCH11, GPATCH4, GPC6, GPD1L, GPR157, GREB1L, GRIN3B, GRIPAP1, GSG1L, GVQW3, H2AC11, H2AC6, H2BC21, H2BC26, H3-7, H4C15, H6PD, HAP1,
HAPLN3, HAUS3, HBP1, HDAC1, HEBP2, HELZ, HEMK2, HEXIM1, HIF1AN, HLA-E, HLF, HMCN1, HMGB3, HNRNPA2B1, HNRNPA3, HNRNPH2, HOMER2, HPS3, HSPA14, HSPA2, HSPA4, HYCC2, IBA57, ICAM5, ICMT,
ID4, IFFO2, IFIH1, IFIT1, IGFLR1, IGHMBP2, IGIP, IGLON5, IKBKG, IL20RB, ILRUN, INO80D, INPP5E, INPP5F, INTU, IQGAP1, IQSEC1, IRF7, ITGA1, ITGA2B, ITPR1, ITPR3, ITSN1, ITSN2, JMJD7-PLA2G4B,
JMY, JPH3, JRK, JUP, KANSL1L, KANTR, KAT6A, KCNC3, KCNJ14, KCNN4, KDM4B, KDSR, KHDC1, KIAA1614, KIAA1958, KIDINS220, KIRREL3, KLF15, KLHL17, KLHL21, KLHL24, KLHL36, KLHL41, LACC1, LAMP1,
LCTL, LENG8, LGALS8, LHFPL5, LMNA, LMOD1, LMTK2, LOC102724428, LONP2, LPAR2, LPCAT2, LPP, LRCH4, LRIF1, LRP2, LRRC3, LRRC37A3, LRRIQ3, LSG1, LTB4R, LTB4R2, LTK, LTN1, LTV1, LUC7L3,
LY6G5B, LYN, LYST, LZTFL1, MACROH2A1, MAGED4, MAML1, MAOA, MAP1LC3A, MAP1LC3B, MAP2K6, MAP3K14, MAP3K2, MAPK15, MAPK8IP1, MAPKBP1, MAPRE2, MARCHF5, MARCHF8, MARF1, MAVS, MBD1, MBD4, MBTPS2, MCCC2,
MCF2L2, MCM10, MCM4, MCOLN3, MDC1, MED12, MED28, MEF2D, MEGF9, MEIS3, METTL14, MFAP2, MFSD12, MGAM, MGAT4B, MIA3, MIB2, MICALL2, MIGA2, MINAR1, MKI67, MKNK2, MLKL, MLYCD, MON1B,
MORC3, MPV17L2, MPZ, MPZL2, MROH1, MRS2, MRTFB, MSANTD1, MST1R, MTBP, MTM1, MTMR1, MTMR4, MTRF1L, MTX3, MUC1, MXD1, MXRA8, MYCBP2, MYEF2, MYH14, MYH7B, MYLK4, MYO5A, MYO5B,
MYRF, MYSM1, NAALAD2, NADSYN1, NATD1, NBR1, NCAPD3, NCAPG2, NCOA1, NCOA3, NDOR1, NDRG3, NDUFA2, NF1, NFASC, NHERF1, NKD1, NLGN1, NLK, NMT2, NOL8, NOSTRIN, NPC1, NPEPL1, NPR2,
NPTX1, NR1D2, NUDT16, NUDT19, NUDT5, NXT2, OAS3, OAT, OGA, OGDHL, ONECUT2, OPA3, OPTN, OSBPL7, OSCAR, OTUB1, PABIR2, PABPC1L, PAG1, PAPSS2, PARP14, PARP6, PAXBP1, PBX1, PBXIP1,
PCDHA3, PCDHB13, PCGF3, PCMTD1, PCYT1A, PDE4DIP, PDP2, PDPK1, PDPR, PDZD4, PDZD8, PEAK1, PER1, PFKFB2, PGR, PHAX, PHC3, PHF20L1, PHF3, PHKG2, PIGA, PIGG, PIGQ, PIK3C2A, PIK3C3,
PIK3CA, PIKFYVE, PILRB, PINK1, PITPNM1, PKD1L1, PKIB, PLA2G2D, PLAG1, PLCH2, PLEC, PLEKHH2, PLEKHM1, PLEKHM3, PM20D1, PMP22, PNISR, PNMA8B, PNN, PNO1, PNPLA4, PNPLA8, POLG2, POLR1G, POU2F1,
PPFIA1, PRDM15, PRDM16, PRDM2, PRKCA, PRKDC, PROB1, PROC, PROS1, PROSER1, PRPF38A, PRPS2, PRR22, PRSS53, PRUNE2, PSMD1, PSMD2, PSME4, PTER, PTPRG, PXDN, PXMP4, PYDC1, QPCT, QSOX2,
QTRT2, RAB11A, RAB11FIP1, RAB22A, RABGGTB, RABL6, RAI1, RANBP10, RANBP2, RANBP6, RAP1GAP2, RAPGEF2, RAPGEFL1, RASGRF2, RB1CC1, RBBP6, RBL1, RBM15, RBM3, RBM43, RBM6, RBP7, RECQL4, REL, RELCH,
RELL2, RER1, RERE, REXO1, RGL2, RHBDF1, RHPN1, RIC3, RICTOR, RIMOC1, RIMS2, RMC1, RMND5A, RNASEH1, RNASEH2C, RNASEL, RNF128, RNF38, RNF6, RNMT, RNPC3, ROCK1, RPGR, RPUSD1, RRBP1,
RSF1, RSPH3, RTF1, RUFY1, SAMD9, SCAF4, SEC16A, SEC23IP, SEC31B, SEC62, SECISBP2L, SELENON, SEPTIN6, SERPINB9, SETD2, SETD4, SETD6, SFT2D2, SFXN2, SGCZ, SH3BP2, SHCBP1, SIK2, SIN3B, SIRAL1,
SIRT7, SKI, SKIC3, SLC16A2, SLC20A2, SLC25A14, SLC25A27, SLC25A34, SLC26A2, SLC29A3, SLC2A13, SLC30A3, SLC31A1, SLC34A3, SLC35A2, SLC35C1, SLC35E2B, SLC36A1, SLC38A12, SLC38A7, SLC39A6, SLC45A4, SLC49A3, SLC4A2, SLC60A2,
SLC75A1, SLC7A6, SLC7A6OS, SLC9D1, SLFN5, SLIT2, SLU7, SMARCA1, SMC3, SMC4, SMC6, SMG1, SMPX, SNAP23, SNAPC4, SNORC, SNRPD2, SNX2, SNX8, SORT1, SOX30, SOX4, SPAG5, SPAG9, SPATA13,
SPICE1, SPOCK3, SPRTN, SPTAN1, SPTBN4, SPTBN5, SRSF5, SRSF6, SRSF7, SS18, STAG3, STARD5, STARD9, STK4, STOM, STS, STXBP2, SUGP1, SYNJ1, SYTL5, TAB3, TAF1C, TAF3, TAF4B, TAF8,
TAGLN2, TAOK1, TAOK2, TAOK3, TAPBP, TAS1R3, TBKBP1, TCEAL6, TCF15, TECTA, TEKTIP1, TENT4B, TENT5B, TEX14, TEX15, TEX2, TFAP2A, TFCP2L1, TFDP2, TFRC, TGM2, TGOLN2, THBS4, THNSL2, THRAP3,
TJAP1, TLE5, TMBIM1, TMEFF2, TMEM184C, TMEM192, TMEM205, TMEM33, TMEM50B, TMEM86A, TMF1, TMOD3, TMSB15B, TNR, TOGARAM2, TOP2B, TOX4, TP53INP2, TPCN2, TPGS2, TPMT, TPRG1L, TPRN, TRA2A, TRA2B,
TRAF6, TRAIP, TRAM2, TRAPPC10, TRAPPC8, TRIM52, TRIM56, TRIM62, TRIM66, TRIM74, TRIP12, TRNT1, TRPM5, TSC1, TSPAN17, TSPYL4, TSSK3, TTC14, TTC34, TTF1, TTR, TUB, TUBB4A, TUBGCP4, TXNL4A,
UBE2Q1, UBE4A, UBIAD1, UBN2, UBOX5, UBR3, UGGT1, ULK1, UMPS, UNC5CL, UQCRB, USB1, USF3, USP20, USP37, USP49, USP7, UTP15, UTP25, UTRN, VCPIP1, VDAC1, VIPR1, VMA21, VMAC,
VPS13A, VPS26C, WASHC2A, WASHC2C, WDR26, WDR55, WDR88, WEE1, WFS1, WIPF2, WIZ, WNK4, WWP2, XRCC2, YJEFN3, YPEL1, YPEL3, YWHAB, ZBTB40, ZBTB43, ZBTB44, ZBTB5, ZC3H12B, ZC3H13, ZC3H6,
ZDHHC21, ZFC3H1, ZFTRAF1, ZFYVE16, ZFYVE27, ZFYVE28, ZGLP1, ZIK1, ZKSCAN1, ZKSCAN2, ZKSCAN8, ZNF100, ZNF106, ZNF160, ZNF212, ZNF226, ZNF23, ZNF24, ZNF25, ZNF251, ZNF254, ZNF263, ZNF275, ZNF276, ZNF28,
ZNF283, ZNF320, ZNF331, ZNF333, ZNF334, ZNF347, ZNF350, ZNF354B, ZNF367, ZNF397, ZNF426, ZNF429, ZNF43, ZNF431, ZNF433, ZNF441, ZNF445, ZNF470, ZNF470-DT, ZNF480, ZNF493, ZNF501, ZNF507, ZNF512, ZNF518A,
ZNF519, ZNF525, ZNF585A, ZNF587, ZNF595, ZNF611, ZNF621, ZNF66, ZNF671, ZNF682, ZNF696, ZNF700, ZNF701, ZNF707, ZNF708, ZNF713, ZNF714, ZNF717, ZNF726, ZNF730, ZNF738, ZNF761, ZNF766, ZNF778, ZNF793,
ZNF808, ZNF81, ZNF813, ZNF816, ZNF83, ZNF844, ZNF85, ZNF878, ZNF888, ZNF91, ZNF92, ZNF93, ZSCAN12, ZSCAN16, ZSCAN9, ZSWIM6

Down-regulated or lower (838):
WDR70, GEMIN2, PSPH, HSP90AA1, VRK1, PSAT1, BTBD7, SERPINH1, IFI16, PSMD5, OTX2, TPT1, LMO4, TP53, ARHGEF2, RAN, MYL6, RANGAP1, GTF2I, NTN1, YARS1, TOMM22, CCDC8, DCAF5, KLF10,
RND3, PDGFA, SP9, SLC25A21, COPS3, TUBA1A, RBMS1, TP53BP1, SREBF2, ODAD2, INTS10, CYP2J2, SHMT1, BMP2, TWIST2, P4HA1, UBE2Q2, MPDU1, ADGRA3, TUSC3, CALCB, PTPN9, KBTBD11, DARS2, PGLS,
TARS2, ADAMTS3, DHCR7, MRM3, ZNF410, VIM, TSC22D3, AHSA1, VTA1, EXD2, EIF5, MPRIP, TRIM9, RORA, CLU, L3MBTL2, GARS1, MARK3, SH2D4A, CNTN4, S100A9, WARS1, STRN3, AACS, MCAM,
BAZ1B, SOCS2, FOXA1, RPLP0, PTGFRN, TNKS, MED11, MTUS1, PFAS, HOXC13, PCM1, SMOX, SENP3, TBL2, ESCO2, APOBEC3C, LPAR1, MTA2, HDHD5, TNFRSF10A, GAS6, DLL1, FZD7, HHIP, ASAH1,
SLC25A6, APEX1, ZNF503, FZD1, GDF11, ARPC4-TTLL3, EIF5AL1, NXPH4, PELP1, PAFAH1B1, DCTN6, CCDC25, RAP1B, NUP88, BBOF1, ABRAXAS1, SLC25A3, NEK8, TYMS, UBE2S, PA2G4, MMP16, RPL39L, GPBP1L1, SIPA1L2,
ASPHD2, ZBTB42, SLC38A2, MTHFD1L, SOAT2, PGAM5, KLHL23, GPHN, CINP, EPB41L4B, FOXM1, TM9SF1, EPRS1, ELAVL1, SOX12, SFTPA2, DCTN2, SLFN11, DDR2, TMBIM6, FXR2, SLPI, NUP85, CEP83, SDC1,
TNFRSF10B, INTS9, TARBP1, USP5, TIMELESS, CAMLG, PYM1, HOXB9, PRIMPOL, LMNB1, SIX1, GAPDH, CFAP97, R3HCC1, PBK, PGM1, RGS3, EXOC2, SULT4A1, MRPS21, FGFR2, SLC6A15, TRIM47, FAM20C, BAZ1A,
SALL2, ADAMTS5, CA12, ERLIN2, CORO1C, YWHAH, BACC1, OXA1L, DCXR, AFF2, GALNT2, FKBP10, CENPV, RPL41, PCBP2, BCKDHA, CRK, COX6A1, GLOD4, PHB2, SULT1A1, SAT2, ENPEP, ATP6V1B2, BCOR,
RACGAP1, KCTD8, DGCR6L, TOB2, RPL4, G6PC3, NFS1, ATP5MJ, MESD, SORL1, NCAPD2, USP11, PRKAB1, ACO2, FDFT1, C14orf119, TXNDC5, ID2, PCYOX1L, PINX1, ST13, JADE1, AJUBA, RBM23, EIF2AK1,
SRR, ZCCHC8, FAM234B, CARS1, ASNS, HUNK, CTSB, DDIT3, EML1, TOP3A, IRX3, BBS9, PPY, DDX24, SLC35D2, TSFM, ZNF395, CCND1, MANEAL, POLDIP3, PHF23, BCAT1, ELOVL5, ALDH6A1, ZNF551,
RHOBTB1, ASPNAT, TTC7B, PRICKLE1, CHMP4B, RUNX3, EPHB4, ABCB10, RHNO1, MUSK, BCR, SARS1, GID4, GART, TMEM268, TLNRD1, SIAH2, ALDH2, XRCC6, ABR, JOSD1, SCO2, CAMKK1, PPP2R2A, TOMM40L,
SHISA2, TSTD1, MTHFD2, XPO5, TRAF3, HMGN2, HNRNPF, DENND5A, MSI1, MEX3B, WSCD1, FGF13, GOLPH3, VEZT, PNMA2, DVL2, TNFRSF10D, ADAMTS17, SERTAD4, VOPP1, PSMC1, TTC9, UBE2G1, TMEM9, FAM171A1,
DDX54, BCL7A, SPECC1L, FLII, TSHZ3, PCOLCE2, POGLUT3, TARS1, RAPGEF3, ATP5MC2, PPP4R3A, MCL1, CS, HOXA10, TMEM179, CAMKK2, ARHGAP10, KCNK2, ALDH7A1, ST7L, RPS8, CRKL, FYN, PLAT, RFTN1,
FAM216A, PDGFD, PACC1, XPO7, RPL26, EGFR, CERS6, AARS1, TDP1, DNM1L, LONRF1, DEAF1, PCDH17, KMT5A, MAF, TMEM97, TRIM8, SCARA3, MSH3, SESN2, DNAAF2, PLEKHO1, GPT2, PRC1, DACT1,
PRMT2, NDUFA6, ELP5, SOX11, PPP1R12C, ZNF384, ARF6, MOGAT2, ESYT1, ZFYVE9, LARP6, GADD45A, LRRC41, RANGRF, SLC6A8, TRAPPC1, SCO1, SART3, TRIB1, ANKLE2, TMED10, GALC, CAND1, ARHGAP44, PCBP1,
FOXG1, ARHGAP20, CKAP4, DPYSL2, EXTL3, CDC42EP1, GSTZ1, HOXC4, TENM3, MIURF, PTGES3, GALP, VSIG2, TRIM35, MTURN, SOWAHA, CDK4, MIF4GD, ETFDH, LRRC8D, RRP7A, SOX7, SLC25A37, SDC2, BRI3BP,
SPATS2, LOX, PARP8, TM7SF3, HMGB2, ALG12, LLGL1, ATXN7L3B, KLHL42, DHCR24, ZEB2, ENSA, POLR3D, KLF13, TFCP2, ATP5F1B, SACK1H, USP18, MED6, DOCK5, ZCCHC12, TACC2, CUL1, DERL2, RABEP1,
ELP3, TXLNG, EIF4ENIF1, SNTB1, CNPY2, GJB2, B4GAT1, MIS12, POLR1A, PDXP, BMP7, RIPK1, BTBD3, CCAR2, FZD9, JPT2, ULK2, HRK, BPHL, PXMP2, C2CD5, SCMH1, PHGDH, VGLL4, GPR161,
IARS1, XPOT, LRRC8B, RPL3, SFPQ, ZNF286A, CDH11, NUP50, ELAC2, SETD7, GUCD1, IQCJ-SCHIP1, ZFX, PRKCH, ITGA4, EFNB1, AGPAT5, TCFL5, TRIP6, ING1, FBXO7, RAB39B, GPR27, GABARAP, AURKB,
GSTA4, HOXC11, DLST, P3H3, CBY1, ALKBH5, RLIG1, SIVA1, ERI1, PITPNB, NT5M, AKR1B10, SH3PXD2A, PRUNE1, GNAZ, CNNM1, TTC19, NLRP4, CYB5R3, HOXB6, TXN2, MARVELD1, NDEL1, MTHFD1, USP44,
CD276, INKA2, SCD, HIRA, MPZL1, SPECC1, REEP4, ZNF134, FDPS, RFLNB, SPATA18, LYPD1, EIF3L, NEK9, YTHDF2, SLC37A3, ILF2, MOAP1, CYB5D2, GEMIN4, RBBP7, NDST1, FOS, RBM15B, RAB15,
CYP51A1, DENND5B, SARAF, CBX6, SLC6A9, EDARADD, ADIPOR2, NEFL, FUT8, OS9, SUPT16H, RPL22L1, HNRNPDL, MMAB, HOXA5, KDM6A, GATA4, BUD31, CERS1, GCAT, PARM1, CSNK1E, GLUL, FERMT2, COQ6,
BUB3, LARS1, ARMCX2, IMMP2L, TMSB4X, ADAMTS15, EIF2S3, PITPNA, TRIM16, GSTP1, KIF2C, EPN2, UNC119B, NEFM, NDRG1, DYNLL1, YBX1, KANK1, NIBAN1, USP22, C11orf96, DYNLT2B, RGS17, CYB5D1, FOXN3,
EPHA4, UBL4A, DHX33, EIF4B, RPS9, PARP2, SLC43A2, CSPG5, PCCB, TES, SLC16A9, GTPBP6, VPS45, RNASE12, RCC1, RBMX, SLC7A11, RND2, UBTF, SNAP25, HOXA6, GLRX5, NFKBIA, LGR5, STX8,
PLXNA2, POTEF, HADH, DIS3L, CD99, RRM2, HTRA1, ASS1, SLC1A3, HEBP1, NCBP3, EEF1A1, CZIB, USP46, MDP1, RPS3A, RPL5, CKS1B, RPS4X, KIRREL1, TTLL10, UNC13A, RHOU, RPL36AL, DPYD,
EIF4EBP1, PDGFC, SLC7A1, TIMP3, PLD3, FOLH1, KEAP1, OXCT1, ZNF559, ACLY, HECTD1, TMEM106C, PPP3CC, LY6G6F, LEPROTL1, TMCC3, BCAS3, RRAGD, FLRT2, CERK, CARS2, TMEM132E, CDC20, MRPL24, GMPR2,
UBE2QL1, NDNF, JAG1, ZNF354C, FOXK2, CHST3, BMAL2, SLC7A5, MED31, SREBF1, NXN, EIF4A1, ATXN10, BTBD2, IDH2, BTBD6, SLC25A11, MARS1, TLE1, ADM2, GPX8, L3MBTL3, SLC1A4, PRPSAP2, UBR7,
RPL6, FOXF2, ALDH3A2, TSC22D1, TAX1BP3, SDC3, MYD88, CALM1, ITGAE, RTL6, AKR1A1, TSPO, PCK2, DIABLO, KCNS3, MICALL1, RNF167, KCTD15, DCBLD1, CNIH3, GTF2H3, LIPE, PKDCC, TMEM256, UBB,
YAP1, CMTM3, RPS19, SLC7A2, XRCC3, CNOT7, FAM174B, DPYSL3, MAP2K4, SLCO3A1, CCDC117, TOM1L2, SNU13, NVL, EBF2, MSX2, ID3, VLDLR, NRSN2, UBQLN4, PNMA1, CCDC18, SHPK, MRPL40, SPAG7,
AK4, SPON1, RUNX1T1, COG5, ALDH5A1, PHF5A, JCAD, COPS7A, TBC1D15, STC2, METTL23, IFNGR2, POMGNT1, SGPL1, BACE1, ERO1A, ZNF853, KCTD12, TSR1, GPAT3, BICC1, CPNE7, HNRNPH3, SSR2, SLC39A1,
MGST1, TIMM9, HERPUD1, GLS2, CXCR4, SFRP1, ERH, TLCD3A, GJA1, ENTPD4, SLC25A1, NDUFS2, KCTD9, ARFGAP3, SLC39A14, DRG2, NACA, NF2, DDX47, IRF2BP2, CDH19, TATDN3, MYOM2, NHSL1, CACHD1,
DUSP14, ACTR10, GRB10, MARCHF9, PFN2, NIPSNAP1, FOXB1, NRDE2, KPNB1, ACADS, MARCKS, ZNF32, NBPF15, UNC5D, SLC38A1, PHPT1, SUMF2, KCNJ8, MPG, NCOA3, TTC5, PTGER2, MORC4, OVCA2, NHLRC1,
YWHAE, ATF4, PRKD1, ZC3H14, SDHA, PATZ1, UBE2C, YBX3, POLR3H, SACK1G, BNIP3L, COL2A1, CHMP7, SLC43A1, ANKH, ECH1, LIMK2, TOX3, SHMT2, ADORA2B, SLC47A1, BLMH, FADS2, MFHAS1, PYGL,
TRIB3, SIRPA, PDGFRL, TTLL12, LONRF3, RIMKLA, C1QBP, MGME1, SNX9, DDIT4, ANAPC5, SQLE, SV2A
